Organism: Homo sapiens
Source: Harmonizome dataset LINCS L1000 CMAP Chemical Perturbation Consensus Signatures
Set type: small molecule perturbation
Association: gene-small molecule associations by differential expression of gene following small molecule perturbation
Measurement: gene expression by L1000 assay

Increased expression (200):
DUSP6, KRT1, GDF10, CARD10, REV1, OGFOD1, ABL2, QTGAL, AVL9, CCNJL, TMEM143, FBXW4P1, IGF2BP2, COQ9, NOL10, TMCC1, SPRY4, ETV5, CYP26B1, GALNT6, OR2F1, ZNF611, ERC1, NUP93, GPR20,
CRABP2, PGS1, SPON2, HNRNPA3, SPRY1, KCNH6, FOXF1, NIPSNAP3B, ARHGEF40, DKK2, LIMS1, MCAM, DCHS2, COL1A1, IFNA6, ZNF154, MAB21L1, SF3A3, PTPRG, SPRY2, KIAA0040, ELAC2, OR2C1, KRTAP2-4, PSG9,
SFSWAP, SLC20A1, SOX17, WWC3, PANX1, DSG1, CHRNB4, MFAP4, CFDP1, TMEM204, LIMS3, WDR77, SCN11A, ATR, LSM5, ZBTB24, PXDN, ETV4, FGF18, H3-4, PTH2R, MMP2, LPP, ADCYAP1R1, C1orf21,
FGFR1, CCND1, PPRC1, CCIN, PDE4C, HRC, GUCY1A2, CDH5, HOXD1, WT1-AS, LY6G6C, RUFY2, DCAF1, TRIM10, ATXN2, FOSL1, RRAD, CSNK1E, ALPK1, MMP27, MAPK7, IL11, DOK5, IGF1R, PAFAH1B1,
THSD4, TRIO, SERPINA6, MMRN2, ZNF217, GATB, EIF2B5, KCNJ9, PRPH2, FADD, HAUS2, POLR1B, PIGL, NDE1, DDX19A, LARP4B, SLC12A7, FBXW12, ADGRA2, TAS2R8, MACF1, SLC17A3, PUS1, PXN, CD248,
SOX18, KCNJ2, RBM8A, ETV1, PDE3A, PTHLH, CHMP6, GNAT2, WNT11, NPAS2, AKAP12, ZNF721, KIR2DL4, GNL3L, WSCD2, EVA1B, CHD9, PODNL1, DSC1, CXCL14, YTHDC2, RFXANK, LIMA1, COL6A1, GNG12,
IER3, HOXB6, IL20RA, TMEFF1, HTR3A, RABEP2, DDX5, SLC34A2, NPPC, TOX, ZBTB20, SLC38A7, FHL2, IGF2BP3, NLRP1, RET, KLK7, KISS1, VIM, LDB2, RORB, XRCC2, OPN1SW, MAP2K7, ALDH1A3,
DHODH, GUCY2F, FAM131A, TFPI, CHODL, CFAP68, NEUROD1, STX18, NALF1, CCL2, CCZ1B, NDNF, POLR3G, SLC6A3, NDUFAF5, WBP4, USP10, CEP170, INHBB, COL6A2, DUSP5, CD63, PSG1, CPLANE2, KRT2

Decreased expression (184):
PYCR1, KDELR2, RXRA, VRK3, PDE8B, NDC1, RIBC2, LTF, ATP6V1A, PRUNE1, DEDD, ZBTB5, PAX9, MNX1, IFI30, DBF4, SCAMP2, TREM1, RSU1, P2RX2, PTCRA, APH1B, PGD, MTMR4, CCDC186,
SLC1A5, PLPPR2, PIK3R1, RNASEL, HOXA1, TM9SF2, IRS2, ALDH3A2, MPP1, MKRN2, PALS1, GMDS, ALS2CL, ZFPL1, KCNQ1, CAPN1, ITCH, PPP4R3A, CPD, CMPK1, S100P, CALM3, NPC2, ARL8B, FBXL2,
INTS6, FURIN, UBE4B, EHF, MTARC1, GCHFR, C5AR1, FAM53B, CENPA, GLE1, POLR2L, GNG7, POLDIP3, CGGBP1, CLIC3, SNPH, MAPK1IP1L, STIL, CCDC88C, SLC15A2, DNAJC3, DGKI, P4HA2, CPAP, SEC13,
STX17, DOLPP1, SLC1A1, MYO5A, SORBS2, RECQL4, DONSON, PIP5K1B, TYRO3, SEMA6C, GABPA, BMP8A, PTBP3, RNF6, SP4, UCP3, COCH, SLC39A9, HDAC2, SNX11, RRAGA, DLEU1, GPR183, ATF7IP, ERMP1,
FOXJ2, MYD88, ZNF16, RAB27B, PSMC1, CRLF1, CAPN7, AK1, ILK, RABL6, ACBD3, ACVR2B, ST7, MIR600HG, GPM6A, OAZ2, FOXE3, GLUL, EIF2AK2, PIP5K1A, AGPAT3, PREPL, ZFP64, RHAG, DPP6,
SASH3, SAE1, SCN3A, FOCAD, PRKCZ, GSTM1, ZFX, DEPDC1, UGGT1, CCNO, USP21, GALNT3, DHPS, S100A14, SAMD9, ABCB6, TRAK2, FUCA1, MALT1, MYL1, FOXG1, SETMAR, CKAP2, BECN1, VPS26C,
TGDS, PLK1, GPRIN2, STAG3, CCL14, BSCL2, FBXO34, RGS2, GPR135, ELL2, GPR18, RAP2C, CARS1, ANKRD36, POLDIP2, WRAP73, TADA3, ZNF646, GFUS, RPS13, ARPC1A, SLC3A2, EXD2, AKAP3, NPL,
RPS4X, MKI67, RNF123, SLC6A16, POLR2F, ZNF331, CYTH1, STK24, SIDT2

Gene list: BRD-K37616496
